# CRCGN017_MCF10A.TP53.M_24H:M21

Organism: Homo sapiens
Source: Harmonizome dataset Carcinogenome Chemical Perturbation Carcinogenicity Signatures
Set type: small molecule perturbation
Association: gene-small molecule perturbation associations by differential expression of gene following small molecule perturbation
Measurement: gene expression by L1000 assay

penicillin-v-potassium 11.21 um perturbation at 24 h in MCF10A.TP53.M (Carcinogenome)

Increased expression (29):
CXCR4, STIMATE, SUPV3L1, TGFB3, CCP110, HBA1, WFS1, HBB, KIF5C, PACSIN3, CCDC85B, CADM1, PLA2G4A, SLC27A3, FZD7, TMEM177, GNA15, FCER1G, MRPL4, RAB3A, CNN1, RTN1, RNASE2, KCNMB1, RPUSD2,
SF3A3, IMP4, NUBP2, COPS7B

Decreased expression (11):
WASHC4, PPP2R5E, ANKRD10, TOMM70, PCCB, DNAJC15, CTSL, YTHDF3, KDM3A, JAK1, ANKRD28
